Organism: Homo sapiens
Source: Harmonizome dataset Tahoe Therapeutics Tahoe 100M Perturbation Atlas
Set type: drug perturbation
Association: gene-drug perturbation associations by differential expression of gene following drug perturbation
Measurement: gene expression by RNA-seq

Increased expression (100):
EEF2, HSP90AB1, AKAP12, FMN1, ANTXR1, EXT1, ARIH1, P4HA1, CDH10, MEIS2, SPTBN1, NFKB1, FAM13A, THBS1, HSP90AA1, FNDC3B, NFAT5, VMP1, TRIO, CENPF, FAM107B, FNBP1, TLE4, NDRG1, ITGA1,
TOP2A, SIK3, NPM1, MYH9, ADAMTS9, HIVEP2, GPBP1, MCL1, H1-0, NPAS2, CEMIP, APLP2, PLAT, MED13, FLT1, SMAD3, UBR5, MAP1B, CCNL1, SLC6A6, SEPTIN9, TNIP1, DST, TPST1, PCNX1,
EPAS1, BIRC6, GOLGA4, ARHGAP9, ZNF292, HNRNPC, COPA, STC1, PRKAR1A, ATXN1, PCCA, FTH1, PTPRK, HPCAL1, PCBP3, HOMER1, MAP4K4, ADGRG6, PRRC2C, FLNB, KMT2E, EIF4B, WNK1, ASPM, LAMC1,
USP9X, PHIP, PPP1R15A, BRD2, COL4A2, GPATCH2L, MAN1A1, ITGAV, SOS1, UBR1, LOC112694756, SPTAN1, RAD23B, COL4A1, FBXO11, CHD4, BNIP3L, TRA2A, IGF2BP2, HNRNPA1, GNG2, SFTPA2, RPL7, STK38L, KLF7

Decreased expression (100):
- IGF2 (insulin like growth factor 2)
- LSAMP (limbic system associated membrane protein)
- NRG1 (neuregulin 1)
- TPT1 (tumor protein, translationally-controlled 1)
- PTMA (prothymosin alpha)
- COL1A1 (collagen type I alpha 1 chain)
- RPL31 (ribosomal protein L31)
- RPS24 (ribosomal protein S24)
- PTPRD (protein tyrosine phosphatase receptor type D)
- HSPA5 (heat shock protein family A (Hsp70) member 5)
- LINGO2 (leucine rich repeat and Ig domain containing 2)
- ACTG1 (actin gamma 1)
- HSP90B1 (heat shock protein 90 beta family member 1)
- RPS6 (ribosomal protein S6)
- RPL38 (ribosomal protein L38)
- RPL35A (ribosomal protein L35a)
- RPLP1 (ribosomal protein lateral stalk subunit P1)
- CPED1 (cadherin like and PC-esterase domain containing 1)
- AHR (aryl hydrocarbon receptor)
- CRH (corticotropin releasing hormone)
- TMSB10 (thymosin beta 10)
- SYT1 (synaptotagmin 1)
- CADM2 (cell adhesion molecule 2)
- XPR1 (xenotropic and polytropic retrovirus receptor 1)
- BCAS3 (BCAS3 microtubule associated cell migration factor)
- DLC1 (DLC1 Rho GTPase activating protein)
- RPS3 (ribosomal protein S3)
- GULP1 (GULP PTB domain containing engulfment adaptor 1)
- ROBO2 (roundabout guidance receptor 2)
- NREP (neuronal regeneration related protein)
- KCNQ5 (potassium voltage-gated channel subfamily Q member 5)
- ASH1L (ASH1 like histone lysine methyltransferase)
- RNF213 (ring finger protein 213)
- SCD (stearoyl-CoA desaturase)
- B3GALT1 (beta-1,3-galactosyltransferase 1)
- AUTS2 (activator of transcription and developmental regulator AUTS2)
- TANC2 (tetratricopeptide repeat, ankyrin repeat and coiled-coil containing 2)
- RPS29 (ribosomal protein S29)
- EIF3A (eukaryotic translation initiation factor 3 subunit A)
- CANX (calnexin)
- GAPDH (glyceraldehyde-3-phosphate dehydrogenase)
- TBL1X (transducin beta like 1 X-linked)
- RPL34 (ribosomal protein L34)
- LMNA (lamin A/C)
- RPS14 (ribosomal protein S14)
- IFI16 (interferon gamma inducible protein 16)
- RPL23 (ribosomal protein L23)
- GPC5 (glypican 5)
- COL4A5 (collagen type IV alpha 5 chain)
- ATRNL1 (attractin like 1)
- GNAS (GNAS complex locus)
- DCAF7 (DDB1 and CUL4 associated factor 7)
- DTNA (dystrobrevin alpha)
- DDX17 (DEAD-box helicase 17)
- ST6GALNAC3 (ST6 N-acetylgalactosaminide alpha-2,6-sialyltransferase 3)
- PNISR (PNN interacting serine and arginine rich protein)
- NVL (nuclear VCP like)
- RPS11 (ribosomal protein S11)
- RPS4Y1 (ribosomal protein S4 Y-linked 1)
- RPL37A (ribosomal protein L37a)
- RAI14 (retinoic acid induced 14)
- RPL7A (ribosomal protein L7a)
- LARP1 (La ribonucleoprotein 1, translational regulator)
- PNRC1 (proline rich nuclear receptor coactivator 1)
- IMMP2L (inner mitochondrial membrane peptidase subunit 2)
- RPS21 (ribosomal protein S21)
- SSR3 (signal sequence receptor subunit 3)
- CCT8 (chaperonin containing TCP1 subunit 8)
- CCDC47 (coiled-coil domain containing 47)
- RPL36A (ribosomal protein L36a)
- SLC38A2 (solute carrier family 38 member 2)
- RPS17 (ribosomal protein S17)
- CDH13 (cadherin 13)
- RPL19 (ribosomal protein L19)
- VIM (vimentin)
- RPLP0 (ribosomal protein lateral stalk subunit P0)
- RPS27A (ribosomal protein S27a)
- DKK2 (dickkopf Wnt signaling pathway inhibitor 2)
- RPS27 (ribosomal protein S27)
- RPL28 (ribosomal protein L28)
- DDX5 (DEAD-box helicase 5)
- PTPRS (protein tyrosine phosphatase receptor type S)
- N4BP2L2 (NEDD4 binding protein 2 like 2)
- NBEA (neurobeachin)
- KPNB1 (karyopherin subunit beta 1)
- RPLP2 (ribosomal protein lateral stalk subunit P2)
- RIGI (RNA sensor RIG-I)
- RPS10 (ribosomal protein S10)
- AEBP2 (AE binding protein 2)
- RANBP17 (RAN binding protein 17)
- PDE4D (phosphodiesterase 4D)
- ANGPT1 (angiopoietin 1)
- RPS8 (ribosomal protein S8)
- MTPN (myotrophin)
- SPOP (speckle type BTB/POZ protein)
- TOMM20 (translocase of outer mitochondrial membrane 20)
- NUCKS1 (nuclear casein kinase and cyclin dependent kinase substrate 1)
- RPS19 (ribosomal protein S19)
- FRMPD4 (FERM and PDZ domain containing 4)
- BICD1 (BICD cargo adaptor 1)

Gene list: Oleic acid_CHP-212
Oleic acid perturbation in CHP-212 cell line (Tahoe Therapeutics)
